Gene list: Cholecalciferol-8 mg/kg in CMC-Rat-Kidney-1d
Species: Rattus norvegicus
Database: Enrichr library DrugMatrix
Set type: genes differentially expressed in rat or human cells and tissues after a compound
Resource: https://ntp.niehs.nih.gov/drugmatrix/

Up-regulated or higher (305):
Abhd14b, Abi1, Acaa2, Acsl4, Acta2, Acy1, Adipor2, Adora3, Adprs, Agpat1, Agrn, Agtrap, Aifm1, Ak3, Akr1b15, Akr7a3, Araf, Atg101, Atp2b1, Atp5mc3, Baat, Bach1, Bcr, Bkgd, Brd2,
Btf3, Bzw1, C18h18orf32, Calb1, Calml4, Capn15, Ccnt2, Cd63, Cd74, Cdc42, Cdip1, Cfl1, Chd4, Chst10, Cisd1, Cisd2, Clcn1, Clp1, Cltrn, Cndp1, Coa5, Col6a3, Comt, Copg1, Cops9,
Cotl1, Cpd, Cpne3, Cpq, Cpt1a, Crb3, Crym, Csrp1, Cstb, Ctsd, Ctsh, Ctss, Cuta, Cxcl10, Cxxc5, Cycs, Dab2ip, Dapk1, Ddx6, Desi2, Dpp7, Dusp7, Dynll2, Dyrk2, Eef1b2,
Eef2, Eif2s2, Eif3g, Eif4a1, Elovl1, Emc3, Enpep, Epcam, Eps8, Etf1, Ethe1, Fbxo9, Fh, Fkbp5, Fmnl1, Fndc3b, Fth1, Furin, Galnt2, Gatm, Gclc, Gclm, Gda, Gdf15, Gdi2,
Gldc, Glmp, Glod5, Glul, Gnb1, Gnpnat1, Gpm6a, Gpx2, Grn, Gsr, Gsta2, Gstm1, Gsta3, Gstp1, Gstt3, Haao, Hadh, Hadhb, Hand1, Herpud1, Hibadh, Hmga2, Hmgn1, Hrg, Hspa5, Hspa8,
Htra1, Iah1, Id1, Idh3g, Ifit3, Incenp, Inhbe, Inmt, Inpp5f, Irf1, Irf7, Isg20l1, Kcna2, Klf9, Klhl42, Kmo, Kmt2b, Larp4b, Ldha, Lman1, LOC100910973, LOC103690178, LOC120101643, Lrp6, Lsp1,
Mag, Manf, Map3k12, Mbd3, Med1, Mgat3, Mgll, Mgp, Mgst1, Mllt6, Mpc1, Mrfap1, Mrps12, Mrps18b, Mrps23, Mrps25, Mrps31, Mrps5, Msl2, Msrb1, Mtpn, Mxd4, Myh9, Myo9b, Nat8f3,
Ndufa10l1, Ndufb8, Ndufs7, Nedd4, Nherf1, Nit1, Nit2, Npm1, Nptxr, Nr2f2, Oas1k, P4hb, Pabir1, Pacsin2, Palm2akap2, Pbld1, Pck1, Perp, Plac8, Plau, Pld1, Plekhb2, Plpp2, Plpp3, Pnpla2,
Pold4, Popdc2, Ppfia4, Ppp3r1, Prdx1, Prlr, Prom1, Psma6, Psmd11, Psmd2, Psmd4, Psme1, Ptpa, Pts, Rac1, Rad23b, Rarres2, Rbbp7, Rbpms2, Rdh16, RGD1563521, RGD1565157, Rhoc, Rin2, Rmdn3,
Rnf10, Rnf181, Rnls, Rpp14, Rps10, Rps11, Rps17, Rraga, RT1-Da, Samd9, Sarnp, Sat2, Sc5d, Scoc, Sema6d, Serpini2, Sert1, Sft2d1, Shisa5, Slc17a5, Slc22a1, Slc22a18, Slc25a10, Slc25a25, Slc25a30,
Slc25a45, Slc4a4, Slc6a18, Slc7a9, Smad5, Snx2, Snx5, Sorbs1, Spats2, Spcs3, Spp1, Spred2, Sptbn1, Src, Srsf5, Stat2, Stat3, Stmp1, Dst, Tacr1, Tagln2, Taldo1, Tff3, Thnsl2, Tmbim6,
Tmed9, Tmem150a, Tmem176a, Tmem252, Tnfrsf12a, Tns1, Tpm4, Trak1, Trappc1, Trim28, Tsc22d1, Tsc22d4, Tubb4b, Txn1, Ube2g2, Ugdh, UGT1A6, Usp18, Usp2, Vamp2, Vdr, Vmp1, Vps25, Wbp2, Wdr83os,
Wfdc2, Xpo1, Ywhah, Zfp36l2

Down-regulated or lower (295):
Zeb1, Pgam1, Cdo1, Hsbp1, Mtarc2, Gtf2b, Ivns1abp, Dync1li2, Rpl10, Selenof, Atp5po, Ppp1cb, Dram2, Prss8, Dhrs11, Park7, Gabarap, Apcs, Atp6v1a, Snw1, Slc2a5, Cdh1, Washc3, Arl2bp, Ibsp,
Igfbp3, Nr1h2, Map4k3, Vdac2, Ccl6, Hprt1, Ppp1r18, Xpo7, Alas2, Lrpap1, Ankrd13c, Brox, Nudt7, Zfx, Cggbp1, Haus4, Slc3a1, Lsm14a, Mesd, Cs, Acadvl, Hexa, Ybx3, Nr0b2, Nnt,
Kank1, Acadl, Rnf128, Slc22a2, Hsd11b2, Acads, S100a4, Acss2, Fmo1, Rpl10a, Ndufb10, Gucy1b2, Mtmr6, Atp5mc2, Acp5, Rpl39, Cyp2e1, Cwc27, Oplah, Klc1, Jade1, Dcxr, Glyatl2, Pmpca, Bckdhb,
Fundc1, Atp5pb, Cops4, Rps19, Use1, Spp2, Slc38a2, Fbp1, Bcap31, Fahd2a, LOC685548, Lamp1, Cxcl12, Vegfa, Atp5mc1, Lhpp, Lrp2, Sub1, Gss, Sparc, Slc25a36, Ndrg1, Tm9sf2, Odc1, Fmc1,
Sephs1, Slc38a3, Auh, Ranbp1, Atp1b1, Rpl29, Cox5a, Pitrm1, Cdhr5, Apoo, Acaa1b, Lamp2, Tmem14c, Aldh6a1, Nek7, Pebp1, Ermp1, Kl, Bpnt1, Cept1, Sostdc1, Pcca, Fxyd2, Slc37a4, Itgb1,
Ndufa5, Akr1b1, Gpx3, Cdc50a, Rps3a, L3hypdh, Hspe1, Tbc1d14, Rnh1, Mrpl28, Prph, Kctd6, Snx6, Dhtkd1, Cmbl, Ces1c, Calm3, LOC690109, Tmem167b, Immt, Anp32e, Bsg, Eri1, G6pc1, Abhd17c,
Rab29, Zfp36l1, Dcn, Kiaa1191, Ppp2r1b, Dpp4, Rbis, Ehhadh, Rrp7a, Rbm39, Rps6, Washc2c, Retreg1, Dgkg, As3mt, Tnfsf12, Atp5f1a, Tcp1, Col4a5, Thap4, Nrep, Pole4, Rhoa, Arl8b, Rab11fip3,
Stmn1, Coprs, Ctsl, Arpin, Plpbp, Psma5, Adam10, Lactb2, Defb1, Itm2c, Tsen34, Adhfe1, Babam2, Pttg1ip, Rps15, Bmal1, Calm2, Chchd3, Anpep, Slc7a7, Atp6ap2, Pah, Cyb5a, Cryab, Mapk6,
Tspan3, Mkln1, Chmp5, Mcee, Selenop, Wls, Slc7a12, Tmem183a, Smpd1, Ahcy, Slc22a12, Aadat, Fn3k, Rps20, Csde1, Bri3, Cops2, Faap24, Mdh1, Ddc, Psph, Ankmy2, Neurl2, Crtap, Gbe1,
Snrnp27, Pdzk1ip1, Espn, Wsb2, Ctbp1, Macrod1, Acox1, Ccni, Canx, Timm13, Pgk1, Hao2, Rpl23, Adi1, Pgrmc1, Sdc2, Mpst, Lmbrd1, Cdadc1, Pyroxd2, Ehd1, H1f0, Acadm, Echs1, Tpcn1,
Slc27a2, Dazap1, Arf4, Eif3h, Tst, Atp5f1c, S100a16, Ppp1r1a, Prkar2a, HIAT1, Nudt4, Pdcd6ip, Sephs2, Uqcrh, Urod, Fhl1, Vdac3, Bckdk, Rida, Mif, Folr1, Osgin1, Pex5, Igfbp5, Dio1,
Ywhag, Clcnka, Ppp2cb, Ankrd10, Fbh1, PTHR1, Cox7b, Rps8, Mfn2, Upb1, Galnt11, Ip6k1, Rack1, Churc1, Esd, Ndufb11, S100a1, Nme2, Galm, Ncbp1
